Gene list: LRRC61
Species: Homo sapiens
Database: Harmonizome dataset CM4AI KOLF21J CRISPRi Gene Perturbation Atlas
Description: leucine rich repeat containing 61.  (NCBI Entrez Gene Database, 65999)
Set type: gene perturbation
Association: gene-gene perturbation associations by differential expression of gene A following perturbation of gene B
Measurement: gene expression by RNA-seq

Increased expression (215):
MGAM2, C3orf22, OR13C3, TMEM217, KHDC3L, CRH, F2, DPPA3, OC90, GUCY2D, SFTPB, RAPSN, GSX2, SH2D6, GSTM5, EPB42, MUC5B, FOXR1, ARHGAP36, SLC30A2, S100A3, NPIPA8, DDX53, PCDHGA11, MEIG1,
PSD2, MNX1, ASCL2, ANGPTL5, ANGPTL6, SLC10A5, FAM9B, DEFB105A, WNT8A, LRRC66, IL2RA, VSX1, ACOT12, RASSF6, SP5, SPACA7, HEPACAM, DUXB, LOC124906892, TBC1D3L, OR6F1, IFIT1B, CYLC1, MYL10, GPR37L1,
PTH, SLC9A3, SIM1, CCDC187, RTL5, CATSPERT, SPATA31H1, NOTCH2NLB, SMIM45, SERTM2, TMEM225B, GARIN4, SPEM2, GZMM, TLR8, NTRK1, TPBGL, XPNPEP2, LAPTM5, FOXQ1, AGTR1, DNAJC5G, ASB15, TAS2R5, P2RY2,
MEP1A, MEOX1, SCN10A, CLDN2, TUBA3E, PCDHB11, MTNR1B, LIPJ, HBA2, FGD2, AMDHD1, WFDC6, LRTM2, LCNL1, SLC13A2, COMP, MRLN, CHI3L2, MR1, SIAH3, MYF6, ITGBL1, PLA1A, SMYD1, EBLN1,
AQP7, VWA7, SERINC4, SLC11A1, PRM1, CYP2A6, HSPA1L, ANKRD61, ALDH3B2, PRSS1, MAB21L2, TEKT1, TBXA2R, VWA3A, LRRK2, CHIT1, KCNV1, FGF10, GCM1, KCNA1, GCM2, TRPM2, ANKRD2, MEPE, BIN2,
TTC24, ARGFX, THEM5, HTR4, REG1A, GPR150, NKX6-2, ITGAX, ECM1, ABHD1, TF, SOSTDC1, TMIGD3, CROCC2, NCR3, DCT, CSF1R, MYLK2, CPA3, ZHX1, TAPBPL, PFKFB1, ACVR2B, CCNI2, TPD52,
LOC122455342, GATC, CARF, XRCC2, KLK4, ZNF532, NUTM2E, PCDHA10, CDC42EP4, RUFY1, GMFG, FBXO21, MCRIP2, MPP3, ASB14, ATOSB, RTF1, VPS37B, CHCT1, ZCCHC7, POLA2, HIP1, LRG1, ANKRD13C, STK35,
FZD8, ZNF519, RAB12, BAALC, UBC, SPDYE5, PRPSAP1, NANOG, DNAJC3, MRC2, TLL1, RTL8B, MAT2A, TIMP3, SNTG2, KLHDC7A, C14orf39, PIGX, ESYT2, PARD3, RGS7BP, HLA-DOB, ABCA3, CDC73, CRYAB,
CCDC121, TMPRSS11E, HYCC2, CYP2C8, SNAPC2, TPCN1, ZSWIM6, RFT1, VPS8, TRIL, KCTD13, CNOT10, TNS3, NTF3, RBM15B

Decreased expression (114):
ZNF219 TMEM106B JSRP1 EPN1 CDHR2 SULT1A2 SPEF2 RAG2 ANAPC2 PITPNM3 C1QTNF2 UBL5 UQCC5 RHBG GDA GJA5 ERAS CES3 SLC28A1 UBA7 ADAM20 LYNX1 FLI1 C2orf78 VPREB3
LOC105378220 PRR22 CD300A GFRA3 TNFRSF6B CHRNG EIF4A1 AGA-DT ART4 SLC36A2 PSMB6 PLA2G5 ADCY1 CALR3 TIGD3 CATSPERD AWAT1 KCNK4 ZFP3 AQP3 SEMA4F HSPD1 NNAT ACSS2 COPS4
STEAP1B FAM194C ARHGEF15 NUDT4B DIO2 NUDT22 COPS3 SEPTIN10 ERLIN1 ZNF585A RAP1B LDLRAD2 LYST PDZRN4 SPDYA PIP4K2B CDK6 FCGR2A NBPF14 DNAH3 GTF2A1 HMGB3 CORO1B GDF5 CCDC80
ITGA2 FAM110C NOL7 OSGEP ETFDH HHIPL1 HYPK DNAH1 SLC16A11 TTC17 LOC122526780 CLP1 NGDN PCIF1 TK1 RTN4 MESD CCDC175 EBI3 ALX3 UBXN1 ACTN3 LSM12 KANTR IDH3G
TNIK PIM1 CCDC32 WARS1 HS3ST3A1 BCKDK COPRS LIMA1 ETS1 AURKAIP1 CLIC4 TTC4 GRK6 BET1
